Sodium Salicylate_LS 180
Homo sapiens, Harmonizome dataset Tahoe Therapeutics Tahoe 100M Perturbation Atlas

Sodium Salicylate perturbation in LS 180 cell line (Tahoe Therapeutics)

Set type: drug perturbation
Association: gene-drug perturbation associations by differential expression of gene following drug perturbation
Measurement: gene expression by RNA-seq

Increased expression (100):
HSPA5, SLC12A2, GAPDH, SPTBN1, HSP90B1, FAT1, LMO7, FTH1, PABPC1, ITGA6, EEF2, DSPP, CEMIP, TXNIP, RNF145, HSP90AB1, GOLGA4, MED13, EZR, HSPD1, TNFRSF10B, ANKRD11, EPS8, SLC7A11, ZFAND3,
MED13L, LGR4, RAB1A, H1-0, MDM2, VEGFA, SERINC5, RBM39, AHNAK, RNF43, RAB3GAP1, AFF1, SETD5, RBPJ, YWHAZ, WAC, PPP2R2A, PTMA, CALR, GPHN, FAM13A, LOC112694756, GARS1, SHROOM3, PDZD8,
HNRNPA1, TXNRD1, KMT2E, LDHA, TRIM2, NPM1, DSCAM, GFPT1, KRT18, CANX, TGFBR2, NCOR1, CTBP2, UBE2H, GDF15, ERBIN, OGA, PUM2, WDR45B, USP6NL, KDM3A, HELZ, RHPN2, ATP2B1, HSPA9,
IQGAP1, HDLBP, EREG, CADPS, FNDC3B, TBL1XR1, MLEC, ANXA1, ARHGAP12, CEMIP2, KIF5B, CLCN3, STRN3, CENPF, MATR3, TAF1D, CD44, TPD52, COPA, CNOT1, DDIT4, RAD21, GSK3B, ANKRD17, AP2B1

Decreased expression (100):
- NPSR1 (neuropeptide S receptor 1)
- CD55 (CD55 molecule (Cromer blood group))
- TPT1 (tumor protein, translationally-controlled 1)
- ATP1B1 (ATPase Na+/K+ transporting subunit beta 1)
- TMSB10 (thymosin beta 10)
- VCL (vinculin)
- HSP90AA1 (heat shock protein 90 alpha family class A member 1)
- MUC5AC (mucin 5AC, oligomeric mucus/gel-forming)
- RPS6 (ribosomal protein S6)
- RPL9 (ribosomal protein L9)
- SLC35F3 (solute carrier family 35 member F3)
- TFF1 (trefoil factor 1)
- NALF1 (NALCN channel auxiliary factor 1)
- TPM4 (tropomyosin 4)
- ANTXR2 (ANTXR cell adhesion molecule 2)
- RPS12 (ribosomal protein S12)
- MYO1E (myosin IE)
- ACTG1 (actin gamma 1)
- SERPINE2 (serpin family E member 2)
- RPL35A (ribosomal protein L35a)
- MT2A (metallothionein 2A)
- GRIN2B (glutamate ionotropic receptor NMDA type subunit 2B)
- RPL37A (ribosomal protein L37a)
- F3 (coagulation factor III, tissue factor)
- LAMA4 (laminin subunit alpha 4)
- PTPRB (protein tyrosine phosphatase receptor type B)
- IER3 (immediate early response 3)
- PDLIM5 (PDZ and LIM domain 5)
- S100A6 (S100 calcium binding protein A6)
- ONECUT3 (one cut homeobox 3)
- CEACAM5 (CEA cell adhesion molecule 5)
- GBE1 (1,4-alpha-glucan branching enzyme 1)
- RPS24 (ribosomal protein S24)
- PDE4D (phosphodiesterase 4D)
- FHIT (fragile histidine triad diadenosine triphosphatase)
- RPL34 (ribosomal protein L34)
- CCSER1 (coiled-coil serine rich protein 1)
- RPL31 (ribosomal protein L31)
- PSD3 (pleckstrin and Sec7 domain containing 3)
- EGR1 (early growth response 1)
- PLAUR (plasminogen activator, urokinase receptor)
- PCDH9 (protocadherin 9)
- ALCAM (activated leukocyte cell adhesion molecule)
- PALLD (palladin, cytoskeletal associated protein)
- RPL26 (ribosomal protein L26)
- GPRC5A (G protein-coupled receptor class C group 5 member A)
- GCC2 (GRIP and coiled-coil domain containing 2)
- DDX5 (DEAD-box helicase 5)
- FOSL1 (FOS like 1, AP-1 transcription factor subunit)
- ZFP36L2 (ZFP36 like 2 zinc finger CCCH-type)
- RAD51B (RAD51 paralog B)
- EGFR (epidermal growth factor receptor)
- ANXA3 (annexin A3)
- ZC3HAV1 (zinc finger CCCH-type containing, antiviral 1)
- FLNB (filamin B)
- CYP3A5 (cytochrome P450 family 3 subfamily A member 5)
- RPS27A (ribosomal protein S27a)
- KLK10 (kallikrein related peptidase 10)
- MUC17 (mucin 17, cell surface associated)
- RPS17 (ribosomal protein S17)
- MAML3 (mastermind like transcriptional coactivator 3)
- FERMT1 (FERM domain containing kindlin 1)
- RPL37 (ribosomal protein L37)
- CCDC91 (coiled-coil domain containing 91)
- SLC5A3 (solute carrier family 5 member 3)
- RPS13 (ribosomal protein S13)
- SOX4 (SRY-box transcription factor 4)
- DLGAP1 (DLG associated protein 1)
- TSPAN8 (tetraspanin 8)
- SAMD5 (sterile alpha motif domain containing 5)
- TFF3 (trefoil factor 3)
- ITGA2 (integrin subunit alpha 2)
- EXT1 (exostosin glycosyltransferase 1)
- RPL27 (ribosomal protein L27)
- RPL36A (ribosomal protein L36a)
- N4BP2L2 (NEDD4 binding protein 2 like 2)
- BACE2 (beta-secretase 2)
- TPM1 (tropomyosin 1)
- RPL30 (ribosomal protein L30)
- HSPE1 (heat shock protein family E (Hsp10) member 1)
- RIGI (RNA sensor RIG-I)
- ST3GAL1 (ST3 beta-galactoside alpha-2,3-sialyltransferase 1)
- SLC20A2 (solute carrier family 20 member 2)
- ARHGAP6 (Rho GTPase activating protein 6)
- KLF6 (KLF transcription factor 6)
- MTAP (methylthioadenosine phosphorylase)
- MYL12A (myosin light chain 12A)
- SLCO1B3-SLCO1B7 (SLCO1B3-SLCO1B7 readthrough)
- UQCRB (ubiquinol-cytochrome c reductase binding protein)
- IGFL2 (IGF like family member 2)
- SERINC2 (serine incorporator 2)
- SH3D19 (SH3 domain containing 19)
- RPL22L1 (ribosomal protein L22 like 1)
- HLA-B (major histocompatibility complex, class I, B)
- PITPNC1 (phosphatidylinositol transfer protein cytoplasmic 1)
- ARHGEF4 (Rho guanine nucleotide exchange factor 4)
- IFI27 (interferon alpha inducible protein 27)
- LAMB3 (laminin subunit beta 3)
- CADPS2 (calcium dependent secretion activator 2)
- LUZP1 (leucine zipper protein 1)
